AD-98-UM13_1uM
Homo sapiens, Harmonizome dataset NIBR DRUG-seq U2OS MoA Box Gene Expression Profiles

Dose=1uM, 1-Benzyl-5-methyl-2-piperazin-1-ylbenzimidazole, 5-HT3 Antagonists targeting HTR3B, HTR3C, HTR3D, HTR3E (Novartis, 10614626)

Link: https://pubchem.ncbi.nlm.nih.gov/compound/10614626
Set type: drug perturbation
Association: gene-drug perturbation associations by differential expression of gene following drug perturbation
Measurement: gene expression by RNA-seq

Increased expression (26):
- FAU (FAU ubiquitin like and ribosomal protein S30 fusion)
- UQCR11 (ubiquinol-cytochrome c reductase, complex III subunit XI)
- C19orf33 (chromosome 19 open reading frame 33)
- NDUFB7 (NADH:ubiquinone oxidoreductase subunit B7)
- ELOB (elongin B)
- NDUFB11 (NADH:ubiquinone oxidoreductase subunit B11)
- KLRC2 (killer cell lectin like receptor C2)
- SSR4 (signal sequence receptor subunit 4)
- RPLP2 (ribosomal protein lateral stalk subunit P2)
- NAA38 (N-alpha-acetyltransferase 38, NatC auxiliary subunit)
- UQCRQ (ubiquinol-cytochrome c reductase complex III subunit VII)
- LAMTOR4 (late endosomal/lysosomal adaptor, MAPK and MTOR activator 4)
- RNF181 (ring finger protein 181)
- GSTO1 (glutathione S-transferase omega 1)
- POLR2L (RNA polymerase II, I and III subunit L)
- PFDN5 (prefoldin subunit 5)
- RPL36 (ribosomal protein L36)
- NDUFB1 (NADH:ubiquinone oxidoreductase subunit B1)
- DDTL (D-dopachrome tautomerase like)
- RPS17 (ribosomal protein S17)
- LSM7 (LSM7 homolog, U6 small nuclear RNA and mRNA degradation associated)
- ANAPC16 (anaphase promoting complex subunit 16)
- RPS16 (ribosomal protein S16)
- RPS12 (ribosomal protein S12)
- RPL17-C18orf32 (RPL17-C18orf32 readthrough)
- LGALS1 (galectin 1)

Decreased expression (23):
- SLC44A2 (solute carrier family 44 member 2 (CTL2 blood group))
- COL1A1 (collagen type I alpha 1 chain)
- MICAL2 (microtubule associated monooxygenase, calponin and LIM domain containing 2)
- NAIF1 (nuclear apoptosis inducing factor 1)
- STAT5B (signal transducer and activator of transcription 5B)
- TRADD (TNFRSF1A associated via death domain)
- CALB2 (calbindin 2)
- SARDH (sarcosine dehydrogenase)
- SPHK1 (sphingosine kinase 1)
- HMGXB4 (HMG-box containing 4)
- CBX6 (chromobox 6)
- OGDH (oxoglutarate dehydrogenase)
- HMBOX1 (homeobox containing 1)
- SKI (SKI proto-oncogene)
- FAM193B (family with sequence similarity 193 member B)
- ATP6V1A (ATPase H+ transporting V1 subunit A)
- HNRNPA2B1 (heterogeneous nuclear ribonucleoprotein A2/B1)
- PPME1 (protein phosphatase methylesterase 1)
- PINX1 (PIN2 (TERF1) interacting telomerase inhibitor 1)
- CELF1 (CUGBP Elav-like family member 1)
- MED8 (mediator complex subunit 8)
- ATAT1 (alpha tubulin acetyltransferase 1)
- TRIM32 (tripartite motif containing 32)
